Gene list: monastrol-627
Species: Homo sapiens
Database: Harmonizome dataset CMAP Signatures of Differentially Expressed Genes for Small Molecules
Set type: small molecule perturbation
Association: gene-small molecule associations by differential expression of gene following small molecule perturbation
Measurement: gene expression by microarray

Increased expression (99):
ENOSF1, CHIC2, MOB4, TGFB3, API5, MAN2A2, CNPPD1, HEATR1, RETREG2, MT1HL1, ORAI3, USF2, ZNF22, THOC1, PRKCH, SLC25A20, HERPUD1, ITCH, CANT1, TAP2, SDHC, EML3, RAB32, SLC2A10, HLA-B,
ST6GALNAC4, CLK3, TESK1, MED9, RBFOX2, ARHGEF2, TOM1L1, RETREG3, EPS8L1, NECTIN2, TNFRSF13B, ZNF212, ASMTL, MUC1, PIP5K1A, PPP1R13B, TXNDC15, PLD3, MAPK8IP2, C1orf115, TMEM132A, TRMT61A, KRT86, PFDN4, MACF1,
DHRS3, CHAC1, PPCS, VPS37B, TRIB3, HECW1, PLPPR2, GALNT10, OS9, PSD4, MORC2, KRIT1, CLDN4, ATXN2, PMEPA1, STX6, NPRL2, TBC1D22A, CHD3, NR4A1, FBXO9, ERI3, POLE2, RPL18, EHD4,
HTATIP2, MUC3A, PLXNA1, SLC4A7, TNKS2, DGCR2, NQO1, TCF3, SPG7, NPM3, AZGP1, ABCG1, PATZ1, SCD5, TBCC, SFXN1, DNAJC13, DDIT3, H3C8, PHLDB1, MNAT1, GADD45B, CSNK1A1, AP1S1

Decreased expression (99):
- B3GNT1
- WDR37 (WD repeat domain 37)
- AKIRIN1 (akirin 1)
- COA7 (cytochrome c oxidase assembly factor 7)
- DPF2 (double PHD fingers 2)
- PIK3C2B (phosphatidylinositol-4-phosphate 3-kinase catalytic subunit type 2 beta)
- TP53BP2 (tumor protein p53 binding protein 2)
- IRX5 (iroquois homeobox 5)
- TSPAN1 (tetraspanin 1)
- BPNT2 (3'(2'), 5'-bisphosphate nucleotidase 2)
- FDXR (ferredoxin reductase)
- TSC1 (TSC complex subunit 1)
- CA2 (carbonic anhydrase 2)
- KIFBP (kinesin family binding protein)
- GUSB (glucuronidase beta)
- UTP3 (UTP3 small subunit processome component)
- MCM10 (minichromosome maintenance 10 replication initiation factor)
- EDC4 (enhancer of mRNA decapping 4)
- TYK2 (tyrosine kinase 2)
- DENND4B (DENN domain containing 4B)
- PXMP2 (peroxisomal membrane protein 2)
- SLC10A3 (solute carrier family 10 member 3)
- CCDC71 (coiled-coil domain containing 71)
- MAP7D1 (MAP7 domain containing 1)
- HELLS (helicase, lymphoid specific)
- POLB (DNA polymerase beta)
- QDPR (quinoid dihydropteridine reductase)
- PWP2 (PWP2 small subunit processome component)
- INTS13 (integrator complex subunit 13)
- SLC9A1 (solute carrier family 9 member A1)
- RSRC1 (arginine and serine rich coiled-coil 1)
- DNTTIP2 (deoxynucleotidyltransferase terminal interacting protein 2)
- LMNB1 (lamin B1)
- STYXL1 (serine/threonine/tyrosine interacting like 1)
- YWHAH (tyrosine 3-monooxygenase/tryptophan 5-monooxygenase activation protein eta)
- FOXC1 (forkhead box C1)
- GCH1 (GTP cyclohydrolase 1)
- FNDC3B (fibronectin type III domain containing 3B)
- GIT1 (GIT ArfGAP 1)
- SLC25A10 (solute carrier family 25 member 10)
- GCHFR (GTP cyclohydrolase I feedback regulator)
- MVD (mevalonate diphosphate decarboxylase)
- SIL1 (SIL1 nucleotide exchange factor)
- TSPYL4 (TSPY like 4)
- RAB4B (RAB4B, member RAS oncogene family)
- RBBP8 (RB binding protein 8, endonuclease)
- LOXL1 (lysyl oxidase like 1)
- RAI14 (retinoic acid induced 14)
- SNAPC2 (small nuclear RNA activating complex polypeptide 2)
- KEAP1 (kelch like ECH associated protein 1)
- UBE2E3 (ubiquitin conjugating enzyme E2 E3)
- PRPSAP2 (phosphoribosyl pyrophosphate synthetase associated protein 2)
- MTPAP (mitochondrial poly(A) polymerase)
- CSK (C-terminal Src kinase)
- EIF2B3 (eukaryotic translation initiation factor 2B subunit gamma)
- ASPSCR1 (ASPSCR1 tether for SLC2A4, UBX domain containing)
- KAT2A (lysine acetyltransferase 2A)
- CLPB (ClpB family mitochondrial disaggregase)
- MRPL19 (mitochondrial ribosomal protein L19)
- THAP12 (THAP domain containing 12)
- TPSD1 (tryptase delta 1)
- TLCD3A (TLC domain containing 3A)
- PPT2 (palmitoyl-protein thioesterase 2)
- MYNN (myoneurin)
- ACKR3 (atypical chemokine receptor 3)
- WDR43 (WD repeat domain 43)
- DHX38 (DEAH-box helicase 38)
- TENT5A (terminal nucleotidyltransferase 5A)
- UBQLN2 (ubiquilin 2)
- PPAN (peter pan homolog)
- ASNSD1 (asparagine synthetase domain containing 1)
- ZNF747 (zinc finger protein 747)
- MRPS10 (mitochondrial ribosomal protein S10)
- NIPA2 (NIPA magnesium transporter 2)
- ZBTB5 (zinc finger and BTB domain containing 5)
- MREG (melanoregulin)
- NFE2L2 (NFE2 like bZIP transcription factor 2)
- SCFD1 (sec1 family domain containing 1)
- RHBDF2 (rhomboid 5 homolog 2)
- CRABP2 (cellular retinoic acid binding protein 2)
- PBX3 (PBX homeobox 3)
- NSL1 (NSL1 component of MIS12 kinetochore complex)
- P2RY2 (purinergic receptor P2Y2)
- KCTD2 (potassium channel tetramerization domain containing 2)
- CASC3 (CASC3 exon junction complex subunit)
- IRS1 (insulin receptor substrate 1)
- ZNF263 (zinc finger protein 263)
- RAMP1 (receptor activity modifying protein 1)
- MON1B (MON1 vesicular trafficking associated B)
- BYSL (bystin like)
- PALM (paralemmin)
- ERN2 (endoplasmic reticulum to nucleus signaling 2)
- SLC68A1 (solute carrier family 68 member 1)
- FSD1 (fibronectin type III and SPRY domain containing 1)
- SLC25A46 (solute carrier family 25 member 46)
- RGS16 (regulator of G protein signaling 16)
- MSL1 (MSL complex subunit 1)
- DCAF6 (DDB1 and CUL4 associated factor 6)
- CBFA2T3 (CBFA2/RUNX1 partner transcriptional co-repressor 3)
